Set: BRD-K72703948_ZM-447439_A375_24_h_1.11_um
Species: Homo sapiens
Database: Harmonizome dataset LINCS L1000 CMAP Signatures of Differentially Expressed Genes for Small Molecules
Set type: small molecule perturbation
Association: gene-small molecule associations by differential expression of gene following small molecule perturbation
Measurement: gene expression by L1000 assay

Increased expression (48):
- 1060P11.3
- ADGRA3 (adhesion G protein-coupled receptor A3)
- ALDOA (aldolase, fructose-bisphosphate A)
- AREG (amphiregulin)
- ATF3 (activating transcription factor 3)
- AVPI1 (arginine vasopressin induced 1)
- BEX4 (brain expressed X-linked 4)
- BIK (BCL2 interacting killer)
- BTG2 (BTG anti-proliferation factor 2)
- CCNG2 (cyclin G2)
- CD9 (CD9 molecule)
- CD96 (CD96 molecule)
- CDKN1A (cyclin dependent kinase inhibitor 1A)
- CXCL13 (C-X-C motif chemokine ligand 13)
- DAB2 (DAB adaptor protein 2)
- DCUN1D4 (defective in cullin neddylation 1 domain containing 4)
- DDB2 (damage specific DNA binding protein 2)
- DGKA (diacylglycerol kinase alpha)
- DUSP14 (dual specificity phosphatase 14)
- FDXR (ferredoxin reductase)
- FOSB (FosB proto-oncogene, AP-1 transcription factor subunit)
- GDF15 (growth differentiation factor 15)
- H2AC6 (H2A clustered histone 6)
- H2BC12 (H2B clustered histone 12)
- HOXB2 (homeobox B2)
- IGFBP2 (insulin like growth factor binding protein 2)
- KRT18 (keratin 18)
- LYPD1 (LY6/PLAUR domain containing 1)
- MAFF (MAF bZIP transcription factor F)
- MICALL1 (MICAL like 1)
- NNMT (nicotinamide N-methyltransferase)
- NPY (neuropeptide Y)
- PDLIM1 (PDZ and LIM domain 1)
- PRRC2C (proline rich coiled-coil 2C)
- PTGS1 (prostaglandin-endoperoxide synthase 1)
- PTP4A1 (protein tyrosine phosphatase 4A1)
- RPS27L (ribosomal protein S27 like)
- S100A10 (S100 calcium binding protein A10)
- SESN1 (sestrin 1)
- SLC26A2 (solute carrier family 26 member 2)
- STAB1 (stabilin 1)
- STC2 (stanniocalcin 2)
- SYNM (synemin)
- TARP (TCR gamma alternate reading frame protein)
- TIGAR (TP53 induced glycolysis regulatory phosphatase)
- VAMP8 (vesicle associated membrane protein 8)
- VDAC1 (voltage dependent anion channel 1)
- ZMAT3 (zinc finger matrin-type 3)

Decreased expression (50):
BSG, PODXL, GNA14, C3, CADM1, DPYD, SFRP4, S100A9, CDC42EP3, SLC16A3, PLAC8, F3, CDC20, MUC4, FSTL1, TFF3, MS4A6A, LTF, TNFRSF11B, RARRES1, SERPINE2, ENPP2, GCH1, THBS2, TFF1,
CA12, S100A8, SLC39A14, MFAP5, PLN, SLC6A14, FGL2, LOXL1, KIT, S100A7, MUC5B, VGLL4, HSD17B11, TMEM176B, CXCL12, ALDH3A1, PLXNC1, LIPG, SFRP1, SLC39A8, H2BC8, MCM6, CXCL5, CDC25A, MGP
